Gene list: CRCGN016_MCF10A.WT.HP_24H:K12
Species: Homo sapiens
Database: Harmonizome dataset Carcinogenome Chemical Perturbation Carcinogenicity Signatures
Description: wortmannin 1.11 um perturbation at 24 h in MCF10A.WT.HP (Carcinogenome)
Set type: small molecule perturbation
Association: gene-small molecule perturbation associations by differential expression of gene following small molecule perturbation
Measurement: gene expression by L1000 assay

Increased expression (36):
CCDC92 ZW10 IGF2BP2 IGFBP3 VAT1 STMN2 SPAG4 ST6GALNAC2 SNAP25 POLE2 LGMN CEBPD GATA3 BLCAP GFUS ADRB2 METRN TCEAL4 KIF5C RBKS FHL2 STK25 SCCPDH POLD4 INA
GDPD2 CDKN1B SLC27A3 MUC5AC GDPD5 FUZ TSPAN4 GAA NSG2 RALGDS TUBB6

Decreased expression (53):
- CLPX (caseinolytic mitochondrial matrix peptidase chaperone subunit X)
- GDF15 (growth differentiation factor 15)
- CDC20 (cell division cycle 20)
- ARID4B (AT-rich interaction domain 4B)
- HAT1 (histone acetyltransferase 1)
- KIF20A (kinesin family member 20A)
- CDPF1 (cysteine rich DPF motif domain containing 1)
- ISOC1 (isochorismatase domain containing 1)
- GTF2A2 (general transcription factor IIA subunit 2)
- CD320 (CD320 molecule)
- CCNB2 (cyclin B2)
- CCNB1 (cyclin B1)
- SMNDC1 (survival motor neuron domain containing 1)
- MRPS7 (mitochondrial ribosomal protein S7)
- NUP85 (nucleoporin 85)
- LBR (lamin B receptor)
- ATP6V0B (ATPase H+ transporting V0 subunit b)
- DDIT4 (DNA damage inducible transcript 4)
- HMG20B (high mobility group 20B)
- NLRP2B (NLR family pyrin domain containing 2B)
- DHX29 (DExH-box helicase 29)
- DEPDC1 (DEP domain containing 1)
- CCNA2 (cyclin A2)
- PLK1 (polo like kinase 1)
- KIF14 (kinesin family member 14)
- ITGAE (integrin subunit alpha E)
- BHLHE40 (basic helix-loop-helix family member e40)
- NEK2 (NIMA related kinase 2)
- MLLT11 (MLLT11 transcription factor 7 cofactor)
- BIRC5 (baculoviral IAP repeat containing 5)
- CCNH (cyclin H)
- MFN1 (mitofusin 1)
- GOLT1B (golgi transport 1B)
- TLK2 (tousled like kinase 2)
- SLC19A2 (solute carrier family 19 member 2)
- CENPC (centromere protein C)
- UPF3B (UPF3B regulator of nonsense mediated mRNA decay)
- MARCHF5 (membrane associated ring-CH-type finger 5)
- VBP1 (VHL binding protein 1)
- AARS1 (alanyl-tRNA synthetase 1)
- MRPL58 (mitochondrial ribosomal protein L58)
- SAP30BP (SAP30 binding protein)
- AURKB (aurora kinase B)
- RPA3 (replication protein A3)
- SUMO4 (small ubiquitin like modifier 4)
- RPL39L (ribosomal protein L39 like)
- PPP2R3C (protein phosphatase 2 regulatory subunit B''gamma)
- CDK1 (cyclin dependent kinase 1)
- ADI1 (acireductone dioxygenase 1)
- MPC2 (mitochondrial pyruvate carrier 2)
- NHERF1 (NHERF family PDZ scaffold protein 1)
- MTFR1 (mitochondrial fission regulator 1)
- PPP1R2 (protein phosphatase 1 regulatory inhibitor subunit 2)
